Gene list: Akt1 KO mouse GSE2746 sample 221
Species: Mus musculus
Database: Enrichr library Gene Perturbations from GEO
Study: GSE2746
Set type: genes differentially expressed after knockdown, knockout, mutation or overexpression of the named gene
Resource: http://www.ncbi.nlm.nih.gov/geo/

Up-regulated or higher (308):
Pdia5, Gm4076, Mylip, Actr2, S100a4, Cox4i1, Capn6, Ywhab, Slc38a4, Fbln2, Aars1, Tnmd, Rps10, Gabarap, Adgra2, Creb3l1, Rcn1, Vdac2, Fkbp10, Ice1, Igf2bp2, Picalm, Nme4, Fermt2, Pdgfrb,
Rab11b, Nedd4, Fbn2, Ndufs2, Get3, Colgalt1, Cul7, Cfdp1, Igf2r, Myc, Carm1, Dok1, Cebpb, Mpnd, Psme1, Sorcs2, Rps2, Limd2, Atp6v0d1, Hmga2, Top1, Ndrg4, Thy1, Asah1, Coro1b,
Zic3, Smoc2, Col5a1, Tpp1, Ppp2r1a, Sfxn3, Egr1, Copa, Col8a1, Enah, Ebpl, Slc24a3, Gnas, Col3a1, Vcl, LOC630855, Calu, Rasa3, Uqcrc1, Flnb, Slc7a5, Ier2, Col1a1, Mtch1, Sfr1,
Cmtm3, Wls, Srrm2, Ttc28, Kdelr3, Tgfb1, Mrc2, Cd99, Aspn, Sash1, Slc29a1, Bgn, Srf, Rpn2, Serpinf1, Vegfa, Dstn, Cyba, Gm12481, Socs3, Itpr3, Chst14, Hexa, Hmga1b, Gba1,
Serpine1, Sh3bgrl3, Lgals3bp, Spp1, Ndufa11, Vcan, Dnm1, Tnfrsf12a, Zfp703, Fau, Rnf149, Vasn, Myh9, Fgfr1, Snai1, Rps21, Pdcl3, Snx9, Fkbp7, Col6a3, Olfml3, Litaf, Ptk7, Timp1, Vdr,
Penk, Junb, Ncor2, Fgf7, Tsc22d1, Cald1, Glg1, Tpm4, Neat1, Ccn4, Sin3b, Nid2, Map4k3, Angptl2, Mtpn, Cask, Mfap4, Gnai2, Tnc, Meg3, Ctsa, Thbs1, Arpc4, Calm2, B3gnt9,
Pdgfc, Cnn2, GM19558, Csf1, Col7a1, Plat, Fmod, Twist2, Socs1, Ugcg, Scpep1, Myl9, Loxl2, Lamp2, Rpl36, Ly6a, Arpc5, Gm12508, Psme2, Spcs3, Ccnd3, Eid1, Cd44, Plk2, Grn,
Cxcl1, Copz2, Ptn, Atp6ap1, Col6a1, Ube2v1, Gaa, Rpl23a, Nrp1, Epb41l3, Sdcbp, Pygb, Fabp5, Efemp2, Grem2, B2m, Tgfbi, Actg1, Elob, Adamts4, Actg2, Ftl1, Rpl39l, Rpl4, Has2,
Gpc4, H3f3b, Il1rl1, Ndufa13, Amotl2, Mxra8, Fbn1, Mlf2, Chst2, Itm2c, Pld3, Slc3a2, Csrp1, Anxa6, Erdr1x, Slc40a1, Rplp2, Dpt, Inhba, Tmsb10, Col6a2, Acta2, Hs6st1, Rps18-ps6, Rpl37a,
Crlf1, Slc20a1, Abi3bp, Unc5b, Klf5, Rpl13, Snrpd2, Stub1, Thbs2, Lamp1, Loxl3, Khdrbs3, Tcp1, Rpl35a, Rhoq, Flna, Fbln1, GM3601, Tapbp, Elovl5, Mest, Ctsk, Srpx, Pcolce, Man2a1,
Rnaset2a, Ctsd, Actr3, Gm6788, Ccn2, Sdc1, Itm2b, Svep1, Cbfb, Tanc1, Sec31a, Itgb1, Il1r1, Irx5, Ass1, C1qtnf6, Serf2, Gng11, Zic1, Galnt2, Rnf19b, Atp6v0c, Crtap, Calr, Rps18,
Sulf2, Postn, Prdx4, Hoxc8, Gsto1, Plod3, Dnm3os, Col1a2, Fkbp9, Rcn3, Slc25a4, BC094435, F3, Dusp6, Map2k3, Rps28, Thbs3, Ppib, Frmd6, Fibin, Csnk2b, Klhl26, Hsp90ab1, Mmp14, Ndufv3,
Basp1, Gpc1, Aebp1, Dner, Pdia3, Cst3, Glmp, Msrb1

Down-regulated or lower (292):
Gpi1, Rhob, Prdx1, Pgrmc1, Tiparp, Tmsb4x, Tgfb3, Wt1, Rpl10, Dkk3, Tmem14c, Iscu, S100a6, Cstb, Pde4b, Cd9, Igfbp3, Aldh1a2, Ptp4a1, Procr, Ankrd13c, Podxl, Gclc, Got1, Ghr,
Stk26, Rps3, Rnf130, LOC100504949, Adamts1, Cxcl12, Sat1, Akt1, Tmem176a, Fbln5, Laptm4b, Prss12, H19, Fxyd5, Alad, Csnk1d, Tm4sf1, Prnp, Tmem176b, Rpl3, Fgf18, Pgk1, Dgat1, Ndufb11, Gm16374,
Ogn, Rpl41, Tuft1, Dag1, Lbp, Hoxa5, Hspb1, Ctla2a, Dcn, Ugt1a10, Bex3, Has1, Psmb7, Egln2, Ccnd1, Grb10, Eef1a1, Bsg, Ermp1, Pbxip1, Cd248, Anxa3, Hax1, Rnd3, Rps14,
Gas1, Pmp22, Fdx1, Loxl1, Ier3, Tuba1b, Nkain4, Tmbim4, Gng5, Dhrs3, Plod2, Lama5, Ubr4, Gclm, Rpl17-ps10, Tpd52, Hsp90aa1, Atp5f1b, Gask1b, Hacd4, Tgm2, Timp3, Rspo1, Gsta4, Areg,
Chchd2, Clic4, Cox14, Rpl7a, Nfkbia, Emd, Gm5805, Ramp3, Atf5, Gpx4, Slc25a25, Nr4a1, Coxfa4, Metrnl, Rgs2, Rras2, Arln, Mgp, Dcxr, Stard10, Spon2, Lgals3, Erh, Arhgdib, Phf5a,
Selenop, Inmt, Fst, Mif, Rps27l, Ajuba, Rps15, Gm13363, Ppp1r15a, Esd, Uqcrb, Eno1b, Rhoc, Col4a1, Uqcr11, Sqle, Mrpl23, Bnc1, Smdt1, Gm7334, S100a16, Pkm, Ucp2, Por, Ptgs1,
E430024C06RIK, Lum, Ahcyl1, Atp1b1, Sfrp1, Rps11, Col4a2, Tpi1, 6720475J19Rik, Col11a1, Ugdh, Pfn2, Mfap5, Bicc1, Igfbp2, Ltbp2, Atp5f1d, Pmvk, Tmem98, Fn1, Kctd10, Oaz1-ps, 3930401B19Rik, B4galt1, Anxa5,
Rps23, Cd200, Hspb8, Ltbp3, Igfbp6, Xist, Slc25a3, Rpl6, Gstm2, 1200015M12Rik, Eno1, Serpinb6b, Pacsin2, Cyb5r3, Nfil3, Lgals1, Pdlim1, Klf4, Sqstm1, Ptprf, Oaz1, Ezr, Crabp2, Kcnab1, Ahcy,
Pcna, Akap12, F11r, Upk3b, Id2, Ctps1, Serping1, Igf2, Psma2, Nherf1, Dnaja1, Cebpd, Naca, Rpl17-ps9, S100a10, Cd81, Ndfip1, Igfbp4, Josd1, Chchd2l2, Tmem119, Rps6-ps4, Rpl36al, H2az1, Kdr,
Gadd45b, Ninj1, Gas6, Crip1, C3, Col12a1, Lpl, Ccn3, Slc38a1, Slc16a1, Fth1, Gabarapl1, Rps4l, Fam162a, Syne2, Mdh2, LOC100505088, Cyp1b1, Neo1, Fbln7, Tinagl1, Pdpn, Dap, Cavin2, Rps26,
Plac8, P4ha1, Nnat, Tob2, Midn, Hs3st1, Rps5, Scd1, Angptl7, Ptma, Ccnl1, Mgst1, Gata6, Rps19, Gapdh, Vcp, Rbp1, Tuba4a, Mvk, Ppp1r21, Bcl9l, Rpl11, Snta1, Slc43a3, Ptgis,
Gpm6a, Rhou, Dusp1, 1200016E24RIK, C1s1, Lox, S100a11, Cox6a1, Ifrd1, Aldh1a1, Sf3b1, Sprr2a2, Ctsl, Prg4, Mknk2, Myrf, Laptm4a
